Gene set: Fostamatinib (disodium hexahydrate)_NCI-H1573
Species: Homo sapiens
Database: Harmonizome dataset Tahoe Therapeutics Tahoe 100M Perturbation Atlas
Description: Fostamatinib (disodium hexahydrate) perturbation in NCI-H1573 cell line (Tahoe Therapeutics)
Set type: drug perturbation
Association: gene-drug perturbation associations by differential expression of gene following drug perturbation
Measurement: gene expression by RNA-seq

Increased expression (100):
FAM13A, NGLY1, CAMTA1, ARRDC3, TMEM165, FHIP1A, NCKAP1, NAMPT, OGA, PUM2, ZC3H11A, FNIP1, HELZ, RICTOR, RNF145, PPP6R3, ANKRD10, SUCO, KANSL1, UBA6, MXI1, DDX17, ATP13A3, ZFC3H1, PTPRJ,
SRP54, ERRFI1, HOOK2, YEATS2, TPD52, H1-0, ANO6, UBR5, OGT, CPEB2, PPP2R2A, P4HA1, SMG1, ADAM17, BRWD1, CES1, HDLBP, SLMAP, BRWD3, SEPTIN2, PDE8A, HYOU1, CYLD, SEMA4B, PAPOLA,
NDE1, UVRAG, GCLC, KDM6A, KCMF1, SLC5A3, ATG14, HNRNPU, TM9SF2, ARL8B, TMEM39A, SEC31A, MYH9, MACF1, USP9X, MARK3, MARF1, BIRC6, KMT2E, DYRK1A, UBE2O, RPS6KA3, PPP1CB, GIGYF2, ZFR,
NEK7, EIF4B, CCNY, PDIA6, CTTN, KLC1, TOP1, CSNK1A1, NBAS, USP3, ZBTB1, TMF1, KCNMA1, CTNNA1, INSIG2, NPTN, RBM26, GRB10, SLC35F5, RBPJ, ECT2, YAP1, DNAJC3, ADGRG7, SEC23A

Decreased expression (100):
GAPDH, TMSB10, MT2A, ERO1A, EGR1, LOC112694756, FTL, TPT1, TXNRD1, RPLP1, RPL35A, PHLDA1, PKM, S100A10, CXCL8, SEC61G, CST3, CEACAM6, ACTG1, LDHA, RPS3, FTH1, MCL1, RPS8, RPS6,
GPRC5A, RPL37A, RPS25, RPL31, OSMR, SLC38A1, RPL34, HSP90AA1, EIF1, AREG, RPS23, RPS24, RPL11, CEACAM5, PTMA, CAV1, ARIH1, BLZF1, B2M, ENO1, RPL12, S100A11, CD55, INTS6, RPL19,
RPS19, RPLP0, RPL23, MT1X, RPS29, PHLDB2, HLA-B, IFI6, NABP1, CALM1, ANKRD12, AKR1C1, MYL12A, RPLP2, RPS27A, MCTP1, S100A9, RPL37, RPS27, MYO1E, RPL30, STC1, RPS21, SEMA3C, PABPC1,
CCND1, BTG1, IER3, NDRG1, ZSWIM6, VCL, S100P, RPS12, RPL8, RPL36, CIB1, UBC, YWHAB, EFNA5, RPL5, RPS14, MKNK2, THSD4, ANXA2, ABL2, IGFBP3, RAB7A, RPS17, AGO2, KRT7
